CRCGN015_MCF10A_48H:B06
Homo sapiens, Harmonizome dataset Carcinogenome Chemical Perturbation Carcinogenicity Signatures

DMSO perturbation at 48 h in MCF10A (Carcinogenome)

Set type: small molecule perturbation
Association: gene-small molecule perturbation associations by differential expression of gene following small molecule perturbation
Measurement: gene expression by L1000 assay

Increased expression (7):
ANO10, RRS1, SNX11, P4HA2, RRAGA, KCTD5, PAF1

Decreased expression (3):
- KCNK1 (potassium two pore domain channel subfamily K member 1)
- VIM (vimentin)
- PDZRN4 (PDZ domain containing ring finger 4)
